Gene set: BA-41-VY30_10uM
Species: Homo sapiens
Database: Harmonizome dataset NIBR DRUG-seq U2OS MoA Box Gene Expression Profiles
Description: Dose=10uM, 2-methyl-5-HT targeting HTR1F (Novartis, 1574)
Link: https://pubchem.ncbi.nlm.nih.gov/compound/1574
Set type: drug perturbation
Association: gene-drug perturbation associations by differential expression of gene following drug perturbation
Measurement: gene expression by RNA-seq

Increased expression (51):
- RPL37A (ribosomal protein L37a)
- CCT7 (chaperonin containing TCP1 subunit 7)
- RPS16 (ribosomal protein S16)
- RPS15 (ribosomal protein S15)
- FAU (FAU ubiquitin like and ribosomal protein S30 fusion)
- ROMO1 (reactive oxygen species modulator 1)
- PSMC5 (proteasome 26S subunit, ATPase 5)
- S100A2 (S100 calcium binding protein A2)
- UBA52 (ubiquitin A-52 residue ribosomal protein fusion product 1)
- NDUFB10 (NADH:ubiquinone oxidoreductase subunit B10)
- RPL18A (ribosomal protein L18a)
- NME1 (NME/NM23 nucleoside diphosphate kinase 1)
- BLVRB (biliverdin reductase B)
- RPLP2 (ribosomal protein lateral stalk subunit P2)
- GSTP1 (glutathione S-transferase pi 1)
- RPS3 (ribosomal protein S3)
- UBC (ubiquitin C)
- SNRPD2 (small nuclear ribonucleoprotein D2 polypeptide)
- MLF2 (myeloid leukemia factor 2)
- UQCC3 (ubiquinol-cytochrome c reductase complex assembly factor 3)
- TNNT1 (troponin T1, slow skeletal type)
- RPS27 (ribosomal protein S27)
- RPS14 (ribosomal protein S14)
- COX8A (cytochrome c oxidase subunit 8A)
- TAGLN (transgelin)
- PSMB3 (proteasome 20S subunit beta 3)
- NDUFA11 (NADH:ubiquinone oxidoreductase subunit A11)
- ATOX1 (antioxidant 1 copper chaperone)
- S100A6 (S100 calcium binding protein A6)
- PSMB6 (proteasome 20S subunit beta 6)
- RPS5 (ribosomal protein S5)
- KRT18 (keratin 18)
- TIMP1 (TIMP metallopeptidase inhibitor 1)
- POLR2F (RNA polymerase II, I and III subunit F)
- TMEM9 (transmembrane protein 9)
- DDTL (D-dopachrome tautomerase like)
- CRYAB (crystallin alpha B)
- MYL2 (myosin light chain 2)
- C19orf33 (chromosome 19 open reading frame 33)
- RPLP0 (ribosomal protein lateral stalk subunit P0)
- RPL38 (ribosomal protein L38)
- COX6B1 (cytochrome c oxidase subunit 6B1)
- KRT17 (keratin 17)
- RPL28 (ribosomal protein L28)
- PYCR1 (pyrroline-5-carboxylate reductase 1)
- RPLP1 (ribosomal protein lateral stalk subunit P1)
- RPS9 (ribosomal protein S9)
- MICALL1 (MICAL like 1)
- ISG15 (ISG15 ubiquitin like modifier)
- SSR4 (signal sequence receptor subunit 4)
- MVP (major vault protein)

Decreased expression (1):
- PGK1 (phosphoglycerate kinase 1)
